Gene list: CRCGN014_HEPG2_3H:K21
Species: Homo sapiens
Database: Harmonizome dataset Carcinogenome Chemical Perturbation Carcinogenicity Signatures
Description: o,o-dimethyl s-[2-(methylamino)-2-oxoethyl] dithiophosphate 20.62 um perturbation at 3 h in HEPG2 (Carcinogenome)
Set type: small molecule perturbation
Association: gene-small molecule perturbation associations by differential expression of gene following small molecule perturbation
Measurement: gene expression by L1000 assay

Increased expression (14):
PPARG, PNKP, GATA3, EPHB2, GNAI1, INPP4B, LSR, CYCS, NUDT9, CHMP6, KCNK1, IKBKE, UBQLN2, COCH

Decreased expression (18):
- CCNB2 (cyclin B2)
- LDHD (lactate dehydrogenase D)
- FGFR4 (fibroblast growth factor receptor 4)
- IARS2 (isoleucyl-tRNA synthetase 2, mitochondrial)
- SLC7A5 (solute carrier family 7 member 5)
- ZNF586 (zinc finger protein 586)
- CNDP2 (carnosine dipeptidase 2)
- ST6GALNAC2 (ST6 N-acetylgalactosaminide alpha-2,6-sialyltransferase 2)
- NT5DC2 (5'-nucleotidase domain containing 2)
- MAPK13 (mitogen-activated protein kinase 13)
- TLR4 (toll like receptor 4)
- PCNA (proliferating cell nuclear antigen)
- CASP7 (caspase 7)
- PDHX (pyruvate dehydrogenase complex component X)
- CCDC86 (coiled-coil domain containing 86)
- NQO2 (N-ribosyldihydronicotinamide:quinone dehydrogenase 2)
- HSPB1 (heat shock protein family B (small) member 1)
- MRS2 (magnesium transporter MRS2)
